# amoxicillin_rattus norvegicus_gpl341_distal small intestine_gds1273

Organism: Rattus norvegicus (genes given as human orthologs)
Source: Harmonizome dataset GEO Signatures of Differentially Expressed Genes for Small Molecules
Set type: small molecule perturbation
Association: gene-small molecule associations by differential expression of gene following small molecule perturbation
Measurement: gene expression by microarray

Increased expression (71):
ACADL ACE ACTG1 ANKS4B APOA1 APOB APOC3 ATP1B1 ATP6V0E1 B2M BCL2L15 CA3 CCT4 CIB1 CLDN3 CLIC1 COL1A2 COL3A1 COX7A2 DPEP1 DSTN DYNC1I2 EEF1G ENPP3 FCGBP
FOLR1 GDA GPX1 GPX3 H19 HEXB IGF2 KRT8 LARP1 LGMN MS4A8 MT-CO1 MT2A NCOA4 NDUFB9 PCK1 PLA2G2A PLAC8 PRR13 PSMB2 RPL12 RPL17 RPL19 RPL23 RPL36A
RPS15A RPS16 RPS25 RPS27 RPS28 RPS29 RPS3 RPS4X RPS8 RPSA S100A6 SCYL2 SEC61G SERINC3 SNX5 SPINT2 STMN1 TCN2 TFF3 UBB UQCRQ

Decreased expression (109):
- ACADM (acyl-CoA dehydrogenase medium chain)
- ACTB (actin beta)
- ALDOB (aldolase, fructose-bisphosphate B)
- ALPI (alkaline phosphatase, intestinal)
- ANXA4 (annexin A4)
- AP2M1 (adaptor related protein complex 2 subunit mu 1)
- ARF1 (ARF GTPase 1)
- ATP1A1 (ATPase Na+/K+ transporting subunit alpha 1)
- ATP5F1A (ATP synthase F1 subunit alpha)
- ATP5F1C (ATP synthase F1 subunit gamma)
- ATP5MC2 (ATP synthase membrane subunit c locus 2)
- ATP5PB (ATP synthase peripheral stalk-membrane subunit b)
- ATP6V0C (ATPase H+ transporting V0 subunit c)
- BECN1 (beclin 1)
- C1QBP (complement C1q binding protein)
- CALM1 (calmodulin 1)
- CANX (calnexin)
- CAPNS1 (calpain small subunit 1)
- CD81 (CD81 molecule)
- CDC42 (cell division cycle 42)
- CDHR5 (cadherin related family member 5)
- CLCA1 (chloride channel accessory 1)
- CMPK1 (cytidine/uridine monophosphate kinase 1)
- COX4I1 (cytochrome c oxidase subunit 4I1)
- COX5A (cytochrome c oxidase subunit 5A)
- COX6C (cytochrome c oxidase subunit 6C)
- CREG1 (cellular repressor of E1A stimulated genes 1)
- CTNNB1 (catenin beta 1)
- CTSL (cathepsin L)
- DDX5 (DEAD-box helicase 5)
- DMBT1 (deleted in malignant brain tumors 1)
- DPT (dermatopontin)
- DRAM2 (DNA damage regulated autophagy modulator 2)
- EEF1B2 (eukaryotic translation elongation factor 1 beta 2)
- EEF2 (eukaryotic translation elongation factor 2)
- EIF1 (eukaryotic translation initiation factor 1)
- EPB41L3 (erythrocyte membrane protein band 4.1 like 3)
- FAU (FAU ubiquitin like and ribosomal protein S30 fusion)
- FOS (Fos proto-oncogene, AP-1 transcription factor subunit)
- GAPDH (glyceraldehyde-3-phosphate dehydrogenase)
- GCHFR (GTP cyclohydrolase I feedback regulator)
- GLB1 (galactosidase beta 1)
- GLRX (glutaredoxin)
- GNG5 (G protein subunit gamma 5)
- GUCY2C (guanylate cyclase 2C)
- H3-3B (H3.3 histone B)
- HNRNPA3 (heterogeneous nuclear ribonucleoprotein A3)
- HNRNPH1 (heterogeneous nuclear ribonucleoprotein H1)
- HSD17B6 (hydroxysteroid 17-beta dehydrogenase 6)
- HSP90AB1 (heat shock protein 90 alpha family class B member 1)
- HSPA8 (heat shock protein family A (Hsp70) member 8)
- HSPD1 (heat shock protein family D (Hsp60) member 1)
- KRT18 (keratin 18)
- LGALS2 (galectin 2)
- LGALS9 (galectin 9)
- MAMDC4 (MAM domain containing 4)
- MAP2K2 (mitogen-activated protein kinase kinase 2)
- MDH1 (malate dehydrogenase 1)
- MGST3 (microsomal glutathione S-transferase 3)
- MORF4L2 (mortality factor 4 like 2)
- MRFAP1 (Morf4 family associated protein 1)
- MT-CYB (mitochondrially encoded cytochrome b)
- MT-ND3 (mitochondrially encoded NADH dehydrogenase 3)
- MYLK (myosin light chain kinase)
- NAALADL1 (N-acetylated alpha-linked acidic dipeptidase like 1)
- OAT (ornithine aminotransferase)
- OGDH (oxoglutarate dehydrogenase)
- P4HB (prolyl 4-hydroxylase subunit beta)
- PABPC1 (poly(A) binding protein cytoplasmic 1)
- PDIA3 (protein disulfide isomerase family A member 3)
- PLB1 (phospholipase B1)
- PODN (podocan)
- PPIA (peptidylprolyl isomerase A)
- PTPRF (protein tyrosine phosphatase receptor type F)
- RACK1 (receptor for activated C kinase 1)
- RAN (RAN, member RAS oncogene family)
- RBP2 (retinol binding protein 2)
- REG3A (regenerating family member 3 alpha)
- REG3G (regenerating family member 3 gamma)
- RPL10 (ribosomal protein L10)
- RPL3 (ribosomal protein L3)
- RPL31 (ribosomal protein L31)
- RPL6 (ribosomal protein L6)
- RPL8 (ribosomal protein L8)
- RPLP1 (ribosomal protein lateral stalk subunit P1)
- RPN1 (ribophorin I)
- RPN2 (ribophorin II)
- RPS11 (ribosomal protein S11)
- RPS23 (ribosomal protein S23)
- RPS6 (ribosomal protein S6)
- S100A10 (S100 calcium binding protein A10)
- SAMM50 (SAMM50 sorting and assembly machinery component)
- SELENOP (selenoprotein P)
- SGK1 (serum/glucocorticoid regulated kinase 1)
- SLC25A3 (solute carrier family 25 member 3)
- SLC25A5 (solute carrier family 25 member 5)
- SLC34A2 (solute carrier family 34 member 2)
- SPARC (secreted protein acidic and cysteine rich)
- SPCS3 (signal peptidase complex subunit 3)
- SUB1 (SUB1 regulator of transcription)
- TALDO1 (transaldolase 1)
- TUBA1B (tubulin alpha 1b)
- TUBB4B (tubulin beta 4B class IVb)
- TWF1 (twinfilin actin binding protein 1)
- TXNDC17 (thioredoxin domain containing 17)
- UQCRB (ubiquinol-cytochrome c reductase binding protein)
- YWHAE (tyrosine 3-monooxygenase/tryptophan 5-monooxygenase activation protein epsilon)
- YWHAQ (tyrosine 3-monooxygenase/tryptophan 5-monooxygenase activation protein theta)
- ZG16 (zymogen granule protein 16)

Study: GDS1273
Link: http://www.ncbi.nlm.nih.gov/geo/query/acc.cgi?acc=GDS1273
